Lixivaptan
Homo sapiens, Enrichr library LINCS L1000 Chem Pert Consensus Sigs

Set type: genes differentially expressed after treatment with a drug or compound
Resource: https://maayanlab.cloud/sigcom-lincs/#/Download

Up-regulated or higher (244):
ABCG2, ABLIM1, ACAT2, ACLY, ACOT7, ACOX2, ACVR1B, ADD3, ADGRG2, ADGRG6, ADGRL2, AFF1, AHNAK, ALCAM, ALDH1A1, ALDH1A2, ALDH6A1, ALDH7A1, ALDOB, ANK2, ANKS1A, ANO1, ANO10, AOX1, AP2B1,
ARNT2, ASCL1, ATP6V1D, BAMBI, BEX1, BHLHE41, C7, C9, CAPN3, CARMIL1, CCNA1, CDC42SE1, CDH2, CES1, CFD, CHGB, CLCA4, CNN1, CNTN1, COG7, COL14A1, COL4A5, CPD, CPT1A, CRABP1,
CRABP2, CRCT1, CRIP1, CRYAB, CSRP2, CSTA, CTBP2, CTNNB1, CTTN, CYP3A4, DEFB1, DHRS2, DKK1, DLD, DMXL2, DPYS, DZIP1, ELMO3, ENO2, ENPEP, ENPP1, ETS1, FABP7, FAXDC2, FBN2,
FBXL12, FDFT1, FGB, FGFBP1, FMR1, FXYD3, GALNT6, GATA6, GATM, GNAI1, GNAQ, GOLGA8H, GPM6B, GPNMB, GPRC5B, GREB1, GSTA1, GULP1, HBP1, HERC5, HMGCS1, HNRNPA1, HOXC6, HPGD, HSPA2,
HSPB8, ID4, IGF1, IGFBP4, INPP5F, INSIG1, INSR, IRS2, ISL1, ISYNA1, KAT2B, KCNJ16, KLK11, KLK12, KRT13, KRT19, KYNU, LDLR, LGALS1, LMOD1, LPCAT1, LPIN1, LRRC41, LY6D, MAFB,
MAGEA11, MAGEA12, MAGEA3, MAGEA6, MAGED2, MATN2, MBP, MEIS1, METRN, MFAP3L, MID1, MSL1, MSMO1, MTUS1, MXI1, MYLK, MYRIP, NBR1, NHERF1, NOL3, NOTCH2NLA, NPIPB3, NR2F2, NSDHL, NSG1,
NTRK2, NUPR1, OAT, OGA, OGT, P2RX4, PACSIN3, PAN2, PAPSS2, PCK2, PCSK1N, PCTP, PDCD4, PDGFD, PDGFRL, PDIA3, PDZK1IP1, PEG10, PEG3, PELI2, PHLPP1, PIR, PLP1, PNMA8A, PRAME,
PRKACB, PSAP, PSAT1, PSIP1, PTEN, PTGER4, PTHLH, QPRT, RAB5B, RCN1, RETREG3, RGS5, RHCG, ROBO1, SCG2, SCG5, SEL1L, SELE, SERINC5, SERPINA5, SERPINB2, SERPINB3, SERPINB4, SERPINE2, SGCE,
SLC12A2, SLC2A10, SMARCD2, SNCA, SORD, SORL1, SPINK1, SPRR2B, SPRR3, SRPX, SSPN, ST3GAL6, STXBP2, SULT1C2, SUPV3L1, SYNM, SYT1, TAX1BP1, TCN1, TFAP2C, TFF1, TIMM22, TMEM100, TNFSF10, TNNT1,
TOX, TRIB2, TRIM2, TTC39A, TUBA1A, TWIST1, TYR, UGT2B28, UGT2B4, USP9X, VAT1, VCL, VPS28, VTI1B, WDR7, WT1, XPNPEP1, ZC3H13, ZEB2

Down-regulated or lower (250):
PMEPA1, TSPYL5, GMFG, GEM, CCNB2, ITPA, PTGES, KRT10, SUMO3, SEC23A, CSGALNACT1, PSMA6, CCN2, LAPTM5, ID1, TYMS, ADM, HLA-DQB2, SLC20A1, MMP9, SOX9, PPARG, NSMF, COCH, PPP2R3C,
CLIC5, FASTKD3, FOLR1, DSE, PIEZO1, LIMCH1, CD44, CHI3L1, SCD5, PLOD2, NNMT, PLAAT4, LCP1, ANXA3, LSM5, AQP4, CD300A, CD52, EIF1AY, TUBB6, GRIA2, LST1, ARHGDIB, TAX1BP3, SNRPB,
TLK2, PTP4A1, CEBPD, GOLT1B, COL10A1, MPC2, TNC, NT5E, CXCL10, LDHA, SFTPA2, SIK1, ACOT9, TCL1A, NXT1, KRT7, ALOX5AP, MFHAS1, AKR1C1, ATP13A3, MAK16, JCHAIN, RPS4Y1, TOX3, GTF3A,
PLK1, VCAM1, TRIM13, ITGAE, LPL, RGCC, SAC3D1, PCNA, TMEM165, EZH2, SPTAN1, LYRM4, PDGFC, PHACTR2, GPRC5A, CAVIN1, NRIP3, SNRPG, NPY1R, COBL, CKS2, GADD45A, CP, STK17A, NPY,
TUBA4A, TFRC, CCDC92, UFM1, COTL1, SPOCK1, SOX11, AKR1C2, SNX5, PHLDA2, CTSH, CXCL11, GTF2A2, BTBD3, CD69, METTL5, IDO1, PLS1, C4BPA, ENC1, PSD3, GCLM, EREG, HLA-C, MICAL2,
HSPA1A, ALG5, FTH1, EMP1, BMI1, DDX18, RBM3, DDX3Y, FXYD5, PNO1, TPRKB, GSAP, DCK, MET, GBP1, S100A2, TIMP4, ZNF124, SMOX, GNA11, TCIM, DSP, EPS8, RIN2, HS2ST1,
HLA-DQA1, SRM, DRAP1, TUBG1, ABCG1, CD59, CTSZ, EPHA4, LXN, UXS1, JAG1, TUBB4B, HOPX, RUVBL1, SELENOF, ALDH3A2, C2, NID2, HSPE1, AK1, MAD2L1, OSBPL3, PERP, CCL20, NETO2,
DLC1, TNFAIP6, NVL, SOSTDC1, SPOCK2, ALOX5, TM4SF1, CHI3L2, LTF, POLE3, CD53, S100A8, FKBP1A, PC, CSNK1E, PAM16, CRLF1, GLRB, SPTSSA, SFTPB, TMEM123, CDK2AP1, TNFRSF12A, TMEM14B, ITGA6,
GZMK, CEMIP, REXO2, GPX3, CIDEA, TMEM158, STAP1, CCDC86, CCNB1IP1, RWDD1, PKM, NOP56, UBA2, KRT17, C3, GNAS, POLB, PCP4, E2F5, TDRD12, PDE4D, HBD, MEX3D, IPCEF1, ADAM9,
LSM7, SOCS2, TGFB1, ASPH, WTAP, SFTPD, PTK2B, GNG10, ELOVL5, GGCT, CXCL9, UCHL3, AMD1, ENG, MRPL12, SLC25A14, BGN, GJA1, S100A4, SDC2, YTHDF1, SORBS2, C2CD2, AKR1B1, KDM5D
